Organism: Homo sapiens
Source: Harmonizome dataset LINCS L1000 CMAP Chemical Perturbation Consensus Signatures
Set type: small molecule perturbation
Association: gene-small molecule associations by differential expression of gene following small molecule perturbation
Measurement: gene expression by L1000 assay

Increased expression (208):
BRD3, CYP24A1, LAS1L, TBL1X, LARS2, STS, GM2A, GATA2, TUBGCP3, CSF2RB, ZC3H4, SEMA3F, IFIT3, DYNLL1, H2AJ, LYN, CDH6, LDHB, SPEN, MFHAS1, PTCD1, INPP4B, CD84, MTAP, ASMTL,
TTC27, PUDP, TBC1D9B, DET1, IRS2, NUP155, GATA3, TTC12, EIF2D, ZNHIT6, RPL38, POLA1, TSGA10, GPER1, CNOT7, MIPEP, PTEN, DPAGT1, C2CD2, TNPO2, NCAPD3, PDE4D, CX3CR1, BICRAL, TRIM29,
COX15, SAP18, SLC25A37, CNP, ACVR2B, RCBTB2, CDC14B, ATM, PARN, CDH3, NEK4, CEP350, SLC66A2, CCP110, PDE4A, PNPLA4, GPR183, CNTLN, LRRK1, IFIT2, EVC, MCM7, SETD6, CD101, KHNYN,
FKBP11, VWA8, PIK3CG, TESMIN, KLHL9, METTL2B, ACP6, ZIC4, TFDP1, EGOT, CEP57, PSPC1, CADM1, SHLD2, NDE1, PBRM1, INAVA, MUC4, ITM2B, PLN, P2RY6, OGFRL1, NXPE3, KIF20B, DMD,
ABCC4, EFR3A, ABCC5, PLK2, PARP2, MLH3, LETM1, SMG7, CCN3, SNX1, SATB1, CROT, ZNF692, HDC, MVB12B, AP3D1, UGGT2, VPS37C, PYROXD1, EPHA2, SMAD2, RAD52, PUM3, AXL, NEK9,
MSMB, TCTN3, SIRPB1, CCDC51, ZBED1, RPL13A, CTBP2, ZNF148, TCTA, MELK, GTF3A, XPO7, FCER1A, ARHGEF10, MRPL57, PTCD2, FOXJ2, INTS14, IGF2BP1, CDCP1, GOLGA8A, NOP14, RSAD2, TLR7, FBXL4,
STAU1, UPF3A, SIRAL2, UBE4A, ZFX, CTNND1, CDK2AP1, ARHGAP15, MBNL2, MEPCE, AKR1B1, MID1, BRCA1, PPP3CA, ACBD4, SLC41A3, LARS1, ADAM10, MSH3, BBX, TRIM8, CPVL, NXN, ITGAM, DUT,
TCEAL4, ZHX2, KCNA5, CCDC25, AMT, FHIT, SAMHD1, TAS2R4, RAB38, IFIT5, ACADSB, HMGB1, H1-0, CPPED1, CELF2, APTX, CREBBP, ALG8, PTPRD, TMEM209, KCTD14, NR3C2, TAF5L, PTGDR, ZNF33B,
QRICH1, MAP3K8, TYRP1, TOP1, TAPBPL, SLC24A1, SETD4, KRAS

Decreased expression (165):
ALAS1, WLS, TFRC, CDK5, NCBP2, C1QL1, LPAR2, ZNF821, ZFP36, HSD11B2, PPP1R2, ILKAP, MSTN, PDPN, RNF7, INSM1, ECH1, SLC35A1, UBE2L6, DUSP21, DDX25, OPCML, TPST1, IGFBP2, PLAAT1,
RAB33A, NCALD, KCNN1, LSG1, EFNA3, PCYT1A, PLXNA3, DNAJC8, GMFG, MAP1S, NAB2, TRAF4, POLR2H, PPP2R5A, KLHL7, FUS, AVPR1A, KCNK2, NEUROG3, SIRT2, GRIK2, TESK1, NAGK, ATP6V0E1, MSX1,
EGR3, LRRC31, PLK3, BEND5, TM4SF5, PAK2, ITGA5, DUSP2, DLL3, EIF2B5, NDFIP1, TBCB, LGALS4, H2BC17, SMPD1, AUP1, RASL10A, POLB, GRB14, CASP3, HIBCH, DLK1, TAGLN3, TMSB15A, SPAG7,
PAPSS2, MMP19, PNP, SDF2, PAX3, ACAP2, VPS72, HMGCL, PSMC4, NR0B2, PREP, ELK1, SMPD3, MAGEL2, KIAA0513, ENG, UBE2D3, TUBA3D, INSIG2, B4GAT1, LIN37, NKX3-2, GSTM3, DMRT1, CABIN1,
GCK, CDHR5, PRR13, ATAT1, PDYN, SLC36A1, CEACAM1, FHOD1, CA3, PRKAB1, ANGPT2, ZFP37, FOXL2, MTSS1, RUNDC3A, HMGCR, ABCG5, ACTL6A, PARL, PPP1CA, TXNL4B, FKBP14, ZDHHC13, FEZF2, GRIA1,
SRGN, NDUFA10, ATP6AP1, SYT13, LGMN, PAFAH1B1, TIMP2, PAK6, GSTA1, DPY19L1P1, PMCHL1, BCAS2, MARCO, G6PD, EDC3, SLC17A7, PDCD1, TNFAIP1, GADD45G, RGS3, TNXB, LCAT, ILK, PCDHA9, MYBL2,
DIAPH1, VCPKMT, CDC42, DOC2A, CACNA1B, FGF18, LEFTY1, TNNI3, SH3BGR, MLF1, KLHL25, PNMA3, OPN1SW, PDE6D, MLLT1

Gene list: BRD-K15827385
